Dorzolamide (hydrochloride)_A498
Homo sapiens, Harmonizome dataset Tahoe Therapeutics Tahoe 100M Perturbation Atlas

Dorzolamide (hydrochloride) perturbation in A498 cell line (Tahoe Therapeutics)

Set type: drug perturbation
Association: gene-drug perturbation associations by differential expression of gene following drug perturbation
Measurement: gene expression by RNA-seq

Increased expression (100):
CCL2, ASPH, CSF1, PTMA, SERPINE1, RPS2, RPL4, ZFP36L1, TOP2A, P3H2, NRP2, HSP90AB1, AP2B1, RPS12, ARL6IP1, DDIT4, RPS3, RPL26, RRBP1, RBM25, ANLN, MT2A, TPM3, RPL18, BHLHE40,
RPS15A, SET, CALM2, DAPK1, CP, RPL37A, PBX1, UACA, HMGB2, TLN1, KLF7, SPARC, ERGIC1, FTH1, CBX3, GLS2, RBMS1, HLA-A, RBM39, HNRNPDL, RPS17, DHFR, MYH9, NFKBIA, MKI67,
RPL36, CXCL3, IMMP2L, DENND2B, NFIB, RANBP1, HGS, LUC7L3, ANP32B, RRM2, KDELR1, GNA12, MGST1, TRIM56, DNMT1, ELF3, UQCRB, TSHZ2, NUCB2, BIRC3, CENPF, MRPL33, NQO1, ETV6, GLIS3,
BICC1, HMGB1, ATP1B1, IFI44L, RPS18, DAB2, SCD, OAS3, TGFB2, TRIP10, TOMM20, GIGYF2, TNFAIP2, PON2, TNRC6A, ETS1, RPL35, LENG8, RPL37, ZMYND8, RPL13A, SPIDR, CLMB, PHF14, HMGN2

Decreased expression (100):
GAPDH, HSPA5, VIM, EXT1, TPT1, NDRG1, UBC, HSP90B1, FTL, SOD2, ZSWIM6, GFPT1, HSPB1, IGFBP3, TFPI2, RAB1A, PDIA3, FNDC3B, UBE2H, MDM2, SDCBP, RHEB, RABGEF1, CXCL8, CD44,
SEC31A, ZCCHC7, RPL8, AHNAK, IARS1, VCL, YWHAZ, COG5, ARIH1, CANX, ABL2, COPB1, CTSD, HM13, RPS23, CADM1, INTS6, PALM2AKAP2, MORF4L2, S100A10, ANXA2, SLC31A1, CHCHD2, PPIB, TAX1BP1,
NAMPT, GOLGB1, TRAM1, TUBA1B, RAB2A, NUP98, PLIN2, POLR2A, IQGAP1, SLC7A11, PALLD, PDLIM5, RPS24, PABPC1, ACTG1, CREB5, RND3, KYNU, MAP1B, CTBP2, AKR1B1, ASH1L, ZFAND3, NIBAN1, EPS8,
RPS15, TRIO, TXNRD1, ANXA5, SUCO, RPL7, SEC24D, KCNMA1, SETX, HIVEP2, TMEM263, SPAG9, P4HB, ATP13A3, EPAS1, TPM4, PNPLA8, SPDYA, ELL2, HLA-E, COG6, BLZF1, HSPD1, ANKRD17, MON2
